# N-MPPP

Organism: Homo sapiens
Source: Enrichr library LINCS L1000 Chem Pert Consensus Sigs
Set type: genes differentially expressed after treatment with a drug or compound
Resource: https://maayanlab.cloud/sigcom-lincs/#/Download

Up-regulated or higher (247):
C1QA, OLFM4, LEP, TRIM16, LHFPL6, TMEM255A, ABCC3, ACTG2, NLRP2, GPR19, PMP2, CKB, RIMS3, HCLS1, GABRP, TRPS1, ATP5MF, PIP4K2A, RBP4, TRIM29, GPX3, NRP1, TSPAN7, ADRA2A, SORD,
VTCN1, JARID2, TNPO3, MAMLD1, MTA1, MATN2, TUBB2B, LRRN3, MET, ID1, DLD, BLM, CLU, PNMA8A, BEX3, TUBB4B, FLNA, SSBP2, TNIP1, KLRB1, RBPMS, PDZRN3, PDE4A, TMEM164, MAGEA3,
NAMPT, LPL, ADA, ADIPOQ, INAVA, DNAJA3, GSE1, DLK1, SORBS1, SRPX, S100B, TAGLN2, ZNF512B, CHAC1, RANBP9, NMU, LRRC17, HACD1, NELL2, PRR5, LMNB1, HS3ST3A1, SCEL, MSL2, GPRC5B,
DUS4L, OPN3, TUBB, SMC1A, PEG10, GPI, SYNE2, HIRA, CSF1R, NR3C1, CCDC86, LEF1, ATP1A2, CD14, CDC20, LGALS3BP, NCOR2, SV2B, DSP, TNS3, AKR1B10, C2CD2, ANXA1, FOXC1, TFPI2,
PARP4, PUS7, ZAP70, ZIC1, WIPF1, PLIN1, MAF, CAV2, PKM, TREM1, SASH3, CNOT4, CAV1, FASN, ITPKB, TMEM158, PRKAR2B, JAKMIP2, TIMP4, DKK1, SPOCK2, PTCH1, RBBP7, STAC, G6PD,
ABCA1, RELN, EGR2, ADH1B, HILPDA, NR2F1, PUDP, PHLDA1, S100A7, MEIS2, PRPS1, THBS4, CCR1, FMO2, KRT19, C3AR1, ALDH1A3, GALNT12, CD3D, AGAP1, TARP, CX3CR1, LTBP1, CHRDL1, FEZ1,
FBXO11, L1CAM, RALGDS, C1S, SH3BGR, PODXL, ITM2A, EREG, MDC1, NES, NEFH, S100A10, AKR1B1, AHNAK2, PFKFB3, ISL1, PDZD2, RNF44, PSIP1, CDC25B, PDXK, RAD23B, FXYD5, F3, IKBKE,
SLC2A1, TGFBR3, ZMIZ2, HLA-DQA1, G0S2, ISYNA1, SLC7A5, PMP22, C5AR1, ODC1, CITED2, MMD, GGA1, REPIN1, TAB2, TFRC, XPO7, FSTL1, PPP1R1A, SEMA3C, MYBL1, ALDH1A2, EFEMP1, C3, SYNM,
AUTS2, GREB1, HTRA1, GNAS, DNAJC2, CBLL1, FNBP1, LPXN, ACTA2, PTGER2, NRCAM, PRMT1, TNFAIP2, LTF, APOBEC3B, PDGFC, MPPED2, PRAME, NXT2, CYREN, MAL, PLP1, HOPX, GFPT2, GPM6A,
SLC2A4RG, BCL3, AQP3, C7, COCH, LZTS1, PRPF8, TRIM14, SLPI, ABCC10, GPM6B, FZD3, ADARB1, MAGEA6, CFD, NHERF1, PRKCA, CA8, KRT15, NAV3, USP7, DBF4

Down-regulated or lower (247):
AAMDC ACSL5 ADAMTS1 ADAMTS2 ADGRG6 AGTR1 AHCY AHCYL1 AIM2 AKR1C3 AKR7A3 ALCAM ALDH1A1 ALPL ANAPC13 AP1M2 AP3S1 APLP2 APOC2 ARAP2 AREG ATP10D ATP6V1D ATP6V1G1 ATP8B1
BANK1 BASP1 BBX BGN BHLHE41 BLNK BMP2 BMP4 BSPRY BTG1 C4BPA CA2 CAPG CCL4 CCN1 CCN2 CCNB1IP1 CCNL1 CCNL2 CD1C CD200 CD40 CDH16 CEACAM5 CEMIP2
CHN2 CHRNB2 CIAO3 CLGN CLNS1A CLTA CNPY2 COG7 COL10A1 COMP COXFA4L2 CPB1 CTBP2 CXADR CXCL9 CYP2E1 CYP4B1 DACH1 DAD1 DDT DDX3Y DIO1 DNALI1 DPEP1 DPYS
DUT E2F2 EIF1AY EIF4G3 ELK3 EMC7 EMX2 ENPP1 ENPP2 ERG ESR1 ETV5 F12 F5 FAAH FARP1 FBXW12 FBXW7 FKBP10 FKBP5 FOSB FZD6 GADD45B GBP1 GPX2
GRAMD1C GSTZ1 GUCY1A1 GUCY1B1 HAUS2 HGD HLA-DMB HLA-DOA HLA-DOB HLA-DQB1 HPN HSPA6 IDO1 IFI6 IGFBP2 IKZF1 IL6R IMPDH2 INHBA INPP5F INSIG2 INSR IRF7 ISG20 ITGBL1
ITIH1 ITPR1 KCTD14 KDM5D KLF6 KLHL24 LAMA3 LDLR LGALS4 LIMA1 LMO2 LRRC15 LRRC41 LSM5 LST1 MAP7 ME3 MED13 MEF2C MFAP2 MMP1 MMP3 MRPS16 MT1G MT1H
MXD4 MYL6B MYO15B MYO1B MYRF MZT2A NINJ2 NNMT NPC2 NPIPB3 NR4A1 NRGN NT5E NUPR1 NUSAP1 OSBPL10 PAEP PAK1 PANX1 PDLIM5 PF4 PGF PHF20 PLXNB1 PLXNC1
PON3 PTGS2 PXDC1 QPCT RAB17 RAB32 RAP1GAP2 RAPGEF5 RCAN1 RCN1 RCN3 RETREG1 RHOB RIPOR2 RNF128 RRAGC RUFY3 S1PR4 SAT1 SCAND1 SDC4 SERPINI1 SEZ6L2 SFTPC SGK1
SH3BP4 SHMT2 SIX2 SLC17A3 SLC1A1 SLC27A5 SLC35A3 SLC38A2 SMCO4 SNAP23 SNAP25 SPINT1 SPOCK1 SPON1 SPON2 SQOR STEAP1 SULF1 TACSTD2 TAF1D TAOK1 TBL1XR1 TCF4 TCIM TCL1A
TCTA THBS3 THY1 TNFRSF14 TXN TXNDC9 UBXN1 UGT2B15 UGT2B28 UVRAG VDAC1 VEGFA WEE1 WIPI1 WSB1 ZBED2 ZBTB18 ZBTB20 ZBTB38 ZNF160 ZNF611 ZNF721
